# TRAIP

Organism: Homo sapiens
Source: Harmonizome dataset CM4AI KOLF21J CRISPRi Gene Perturbation Atlas
Set type: gene perturbation
Association: gene-gene perturbation associations by differential expression of gene A following perturbation of gene B
Measurement: gene expression by RNA-seq

TRAF interacting protein. This gene encodes a protein that contains an N-terminal RING finger motif and a putative coiled-coil domain. A similar murine protein interacts with TNFR-associated factor 1 (TRAF1), TNFR-associated factor 2 (TRAF2), and cylindromatosis. The interaction with TRAF2 inhibits TRAF2-mediated nuclear factor kappa-B, subunit 1 activation that is required for cell activation and protection against apoptosis. [provided by RefSeq, Jul 2008] (NCBI Entrez Gene Database, 10293)

Increased expression (257):
SMOC1 LEP RFX8 GLB1L2 OR56A3 PIRT ASB2 SERTAD4 TNFRSF19 F3 SCN10A CYTIP PEBP4 NCMAP SLC6A12 ABTB1 FAM86B1 SNPH CCDC172 DCAF12L1 DNAI3 B3GNT4 RNF222 TNFSF12 TSNAXIP1
PRODH APOH TBKBP1 TCP11L2 SHROOM4 ELAVL3 SAMD1 ADRB2 MUC1 KLRK1 SLC22A16 MYO7B CHADL JAG2 TLR7 ARHGDIG AKAP14 CCDC110 SLC46A3 GLUD2 PNMA6A CEP295NL MANSC4 GDNF CIITA
HCRTR2 FGFR3 HAS1 GUCY2D TNFRSF4 FAM194C ADRM1 SYCP3 PTGES3L OSBPL7 ZNF467 HGF SMARCD3 TOMM20L SYNPO2L ERN2 TBX19 TRPC6 ZBTB45 ADTRP APLN RDH12 SPDYE6 SPMAP2L ADPRHL1
ACER1 POM121L2 STX19 APOBEC3G COMMD3 TMPRSS5 BDKRB2 HACL2 EMILIN2 CLDN14 CLDN18 NECTIN4 SMIM32 PVALEF FNDC11 SLC49A3 CFAP210 MATCAP2 CCN5 EPOP DERPC MRNIP XKRX TBC1D9 FAM43A
SVEP1 PCDHA5 ELFN2 PCDHA6 ZNF436 HDX IZUMO4 OR2A1 DNAI2 FCGR2A COL6A6 CKM CSAG3 BEST3 FAM131C TARM1 MTMR11 ATP2B3 CACNG2 PCBP2 TACSTD2 UROC1 KLK1 SLITRK2 TRAPPC11
EFCAB9 RSPH10B2 ETNPPL NUTM1 PTGIR KLF2 IL21R MRAP MAB21L1 TBXA2R CERS3 PIK3IP1 NUTM2G SLC24A5 PRAM1 TMIGD2 SLC40A1 LRRC36 EBF3 MYF6 CCL27 VILL GABRB1 ENTPD2 SERP2
PCDHGA7 SLC38A5 HSD11B1 FLRT3 LOXHD1 HLA-DMB CCNA1 ADAM12 PLA2G3 CNGB1 SMPD1 DLEC1 CTSO RPGRIP1 STAT5A RRH P2RX2 EGR2 SLC31A2 SAMD7 EPHA3 THEMIS2 PTHLH GDPD5 KLHDC8A
ITGAM CACNA2D4 TMEM87A RASSF5 SOWAHB CISH CPLX3 NR4A2 BTBD16 BTBD18 GPR78 MADCAM1 GPR171 ASCL5 GLB1L TMEM52B SGCZ TAS2R42 RASSF6 FSCN2 CLRN1 PRLR SPNS2 PTPN7 FAM89A
TMEM156 C16orf86 SPDYE2B ADAM28 OTOGL CIART PKP1 GNRHR POLR3E BRWD1 CDX4 GIGYF2 PDCL2 APBA3 DPY19L2 ARPC1A PPP4C IMP4 RHOA TBC1D32 SREBF2 CRACDL NOXO1 BRD3OS C9orf153
GSDMB SBNO2 ARVCF HAX1 ASPH ITPKC FRZB GAS1 PAMR1 RAB11FIP3 TOMM40L SAXO2 NCAM2 REEP5 IFNAR2 ATG9B DNAH1 EMC2 SF3A3 CTSA PHLPP2 AAR2 AKAP13 HACL1 OSBPL2
DNAJA1 SLC30A3 ACP6 LITAF TRIM66 EME1 BTF3

Decreased expression (114):
CDH20, IL20RB, MOB3A, ZSWIM3, SLC35A5, TMEM63C, DUSP18, C14orf39, B3GNT5, KIAA1549L, ZNF669, CADM3, NSMCE4A, MYRF, DHDH, LIPI, LCMT2, CCDC86, ITPRIPL1, KLRD1, KLHDC8B, TCL1A, PML, PARD6A, ZNF557,
CIMAP3, DPPA5, TTLL7, TINF2, NOTCH2NLA, CIAO3, YPEL2, SPIB, KCNQ1, TMEM106A, PLPPR2, ACSL1, RNF185, CSF1, SLC35A2, PTN, CACNG4, FAM174A, CD40, HSF2BP, PTPRO, CALHM6, LTBR, PBLD, MOB2,
FLVCR2, TRAIP, GTF2F1, ESPNL, USP18, NRP1, TCEA3, CDR2L, RRP8, ANKMY2, INPP4B, ZNF841, NAT9, HSF2, IQSEC1, ARTN, TRMT10A, SLC5A4, DIDO1, KCP, PYY, NBPF8, MME, NAP1L3, NTSR1,
CDC42EP4, ZNF419, GLS, ANO1, FMNL1, SH3BGRL2, PGAP4, AMZ2, GPATCH4, RAB8B, LARS1, ZNF473, GABRP, ENPEP, CHST13, NUB1, TTF2, UIMC1, NECTIN2, HERC4, PDIK1L, C5, ARAP2, FOXO3B, MGST3,
YWHAH, PDCD2L, PC, ARHGEF26, ADAMTS3, TPCN1, ALKBH8, KCNN2, ARL9, TRAPPC2B, RNF2, DCAF5, ZBTB21, LNX1
